Gene list: EXOSC7
Species: Homo sapiens
Database: Harmonizome dataset CM4AI KOLF21J CRISPRi Gene Perturbation Atlas
Description: exosome component 7.  (NCBI Entrez Gene Database, 23016)
Set type: gene perturbation
Association: gene-gene perturbation associations by differential expression of gene A following perturbation of gene B
Measurement: gene expression by RNA-seq

Increased expression (500):
GPLD1, RAB32, MAP6, PARP12, TMEM87B, LRRC7, SEMA6C, ENTPD7, SLIT3, SLC26A9, TEX14, MYO15B, NLRP12, PPM1F, ZNF469, LIPT1, RFX4, PCDHB3, OXSM, ZSCAN20, BMPER, TAC4, C1orf87, CREBRF, TMEM74,
BMF, TMEM132D, PI4K2B, BMP7, ZUP1, MAGEB17, LMO2, NBPF1, SPINK8, MAST1, RELL2, STBD1, TOMM40L, ZNF35, ANKRD33B, UBXN6, RADX, COQ7, ZNF70, TUSC1, MSL3, KLHDC8B, SH2D4B, RAB42, SHB,
PPP1R1B, VPS18, CDNF, SIRPB1, RUNDC3B, IRAK3, TNNI3, ADAMTS4, PROKR2, C1orf53, FGF20, NOTO, PDE6G, MVP, ZNF18, WDR87, MYRF, COLEC11, PDYN, SACK1E, PON3, GFRA2, DHDH, GNL3, ZNF200,
RXFP1, LDHD, DUSP15, GPA33, BRF2, B3GNT3, KLRD1, ZBTB32, GCC1, FOXL2NB, TRDN, C14orf39, GLIS2, GRIN2C, ANG, SPAG1, NWD1, CFAP58, HARBI1, GMPPB, MYL3, PLXNA2, HMX2, ADH6, OXCT2,
ZNF324, AKR1C1, OLFM3, TCL1A, HSD3B7, CACNA1H, SLC22A13, KCNJ3, OSBPL7, FAM131A, FBXO6, TGFB2, ARRDC4, TMEM217, PRLR, ZNF610, ZNF614, ABHD14A, HPGD, ADAMTSL1, H2BC7, EHHADH, DDTL, PCP4L1, PELI3,
PROZ, ACSL6, ACSL5, UTF1, SLC2A4, CEACAM1, GTF2IRD2, DUSP2, SPATA21, SMTNL1, MYOCD, GPR139, PNPLA1, PMP22, ZNF687, KIFAP3, SYT12, GPSM3, FASTKD3, REP15, SEMA4A, ZNF221, ZNF226, CALHM6, CATSPERE,
BRME1, DNAI3, CHCT1, DHFR2, UBE2L5, H3-7, MAP2K5-DT, LASP1NB, GPRASP3, NAA80, KCNQ4, BNC1, PNLIPRP1, PNLIPRP2, TPRA1, UCMA, SLC8B1, ERBIN, ITPRID2, CBARP, KRABD3, COL4A3, FOXD3, CAPN14, IL1RAPL1,
LRFN1, CCDC81, KLHL31, POMC, ADORA2A, PTPRN, TLE6, NKX3-1, TMEM59L, TMPRSS11E, ATP6V0E2, ZNF583, KLHL32, TAS2R4, ANGPT4, GUCA1B, KBTBD12, MICAL2, STYK1, PCDHB10, ZBTB12, TRIM68, SEMA3D, C1QTNF4, SLC12A1,
CCDC120, MYT1, PIWIL2, TCF24, EXOC3L2, EXOC3L1, OPLAH, ESR1, RNF113B, RHOBTB2, OLA1, CBLN1, SLC22A25, CIDEB, ATP12A, TMEM17, ADGRG1, MIP, HSPB6, ITPRIP, TP53INP2, SYTL1, NUTM2E, NFKB1, EMILIN3,
ZCCHC18, GRIN3A, LIN7B, KANK3, NFATC2, NTSR1, PCDH19, C4orf51, ARL11, NRN1L, PRSS50, TSPAN32, TMEM187, ZNF211, PAQR7, ZNF599, VSTM4, CFAP221, TRPM2, HLA-DOB, ASAH2, CHRNA3, AARD, RHAG, RELT,
IGSF11, FGF18, KLK8, HHIPL1, LDLRAD4, USP30, ARMCX5, PBXIP1, SULT2B1, SMYD1, IGFBP3, RAB40A, RAB40B, NXNL2, CALHM3, IL20RB, WFDC8, WFDC1, WFDC3, ENOX1, ZDHHC11B, LCN2, CDHR2, RNFT1, KIF9,
PKHD1L1, SLC52A3, SH3BGR, SLC52A1, P2RY11, MPZL2, GBA3, HSD17B3, TNFRSF25, SNURF, ZNHIT2, DCAF12L2, CALB2, PTPRZ1, APOH, APOM, TFAP2C, MOGS, PCED1A, ABTB2, DCLK3, MNX1, SFTA2, CD22, CCP110,
ALDH1A3, ALDH1A2, ALDH1A1, ZBTB7B, IFI27, EXD1, PDE8A, SLIT1, RIN3, EPSTI1, SNX18, VIPR2, WDR24, RHOU, RASGRF1, TMEM255A, CHST1, DHX30, ST8SIA4, PRSS22, CYSRT1, ITGAM, CFD, LRTM1, MICA,
B3GAT1, GOLGA8N, TWIST2, EVI2A, ELL3, GRM2, SLC25A29, KIF19, PRCD, POLM, ENKD1, NATD1, TEX38, PFN4, UBXN11, RGPD5, SCD5, PLAC8, KIFC3, KLC3, MAOB, ADAM28, HNMT, CFAP126, C22orf23,
SRCIN1, LTB4R, PPFIA4, WNT5A, WIF1, LGALS14, CDYL2, EGLN1, LYPLA2, ARSK, ANKRD52, HACL2, DNAJC24, LSM14B, EPHB2, TAP2, PNMA2, RAF1, RPL22, GAL3ST3, MT1G, AXIN2, TYW2, CYLD, TNIP1,
MARCKSL1, SERPINH1, FTO, NUMA1, NPEPPS, ITPK1, NHSL2, CSNK1A1, RPS17, GCH1, SDHAF2, SHROOM2, COMMD2, SLC35A5, LUC7L3, MCPH1, RAB5A, RBM10, TMEM203, MPP2, PRDM4, RTL8C, RAD18, SFPQ, DSEL,
FGFBP3, RNF125, WDR5, PCMTD2, FSCN1, GNAQ, RBMS2, P3H4, EPC2, CHAMP1, TGIF1, NSUN7, SPICE1, MAIP1, GRWD1, H2AC8, BRICD5, NAT1, CHMP6, TNNC2, SCARF2, MTERF2, DCAF4, POLR3H, CRAT,
SLC47A1, HIVEP3, TCTN2, PKM, PBX1, NBN, FBXL5, TRIM24, SLC9A1, DROSHA, RPL38, AKAP8L, TAF13, ZNF100, UBXN7, USP46, PDE9A, ZNF143, MIDN, CORO1C, TRAF4, NAAA, PBRM1, HDAC8, UTP18,
EIF1AX, SMS, CHCHD2, METTL26, MAN2A1, DHX16, WDR4, PRMT3, SEMA6A, SEC61B, LRFN2, TRMT2A, TRMT61B, TACC1, TCF15, PIP4P1, STEEP1, DONSON, PTPRD, EVA1A, GIGYF1, WDR12, PPCS, PREB, EGFL7,
SMG9, NECAP1, CLMB, DNAJC30, LBH, WDR91, CBR3, ZNF460, EDC3, MMP11, CYP4V2, C1orf210, HTRA2, SRP19, YBX2, RPS11, COX4I1, PHF5A, EXOSC1, CDC73, XRCC5, TXNDC12, KANSL3, PGM2L1, APLP2

Decreased expression (297):
DNTTIP1 ZNF625 ATP23 ELP5 PPP1R16A TMCO4 SPATA33 AK5 ETFDH RSPO4 CORO7 PLEKHG5 SDE2 HSPA13 MED10 TUBB6 METTL1 ANKDD1A IL4R C15orf40 PSMB10 TMEM141 FAN1 NCAPH2 KIAA1143
ZMYM6 ZNF28 CCNJL SCAI CSMD1 RUBCN C13orf42 SLFNL1 KCNAB1 LMTK2 SH3BP5L RSPH3 DTX3 ST3GAL1 CYP11A1 KIAA1549L SULT1A1 CFAP43 RLN2 SLC44A3 PLAU TTLL3 CHGB ARHGEF17 JMJD7
DIABLO VCPKMT ALK PPARA PSTPIP2 SDC3 TMEM8B AMACR KBTBD6 ZNF316 ZNF829 TUBE1 ZNF75A C19orf81 UGGT1 AK8 FZD9 BSPRY PEX1 ZNF502 EVA1B NALF2 ATOSA ATP7A MTUS2
ADCY10 PKD2L2 RAB27A CCNQ WHRN AADAT LRP2BP FKBP7 ARFRP1 GATD3 POGLUT3 RWDD2B ANO7 TAP1 CTSD ITGA1 ARC SMIM18 RNF185 MAPK7 BCL2L2 MSANTD7 TRIM39 RWDD2A EMP3
PHF2 CSRNP2 STAT5A C19orf12 ZNF2 CD58 ARHGAP1 HSDL1 RUNDC1 MMP24OS EPN2 CCDC127 CNNM3 GTF2H2 PHF3 WSB1 RAD54B OSTM1 FGGY KBTBD2 CTNND2 COPS6 SEC23IP ARFGEF1 ZIC2
PRKD1 MEX3A C21orf91 SREBF2 SLC7A11 MON2 PGM1 CXCL12 TRIM41 GOLGA8B ACOT8 USHBP1 PEX3 MTNAP1 COL4A5 SLC27A5 PNKD TCF7L2 ADISSP CLTB NFYA ZNF90 TYW5 RFT1 BAHD1
VPS28 IRGQ KHK MAP2 NSRP1 A1BG PI4KA NUDT16L1 NUFIP1 DGKB SNRPD1 TXLNG ABL1 COL6A2 RUFY3 IDS TANGO6 DSTN LAMA1 KIF4A SNX17 RAB23 ZNF318 MRPL11 IFT27
ZDHHC3 NACC1 NDUFB9 PDIA5 MAP2K3 AFDN ZNF586 BLOC1S5 SQLE TPGS2 PWP2 TPRG1L ZNF865 UBL4A STXBP2 GORAB MGAT4A SARM1 ATAT1 CREB3L1 EDARADD NRG1 MYRIP CYP39A1 TADA2A
CIAO1 TASP1 SMC1A DRC8 UBE2O ZNF155 NOP9 ZNF578 HNRNPA1L2 ART5 RAB26 GUCY1A2 TMEM150C PXMP2 TOB1 PSMC3IP TGFB1 CNIH3 SLC61A1 CHAC1 PSMB8 SNIP1 RFXAP HDHD3 PAF1
CPS1 BBS7 MOB2 ACOT11 FECH C1orf50 PASK DRAM2 CNTNAP3 MAP4K2 HABP4 RABIF TUBGCP4 AAR2 GALT MYO19 RDX BCAR3 DENND2B YARS1 PRKACB KCNQ3 SCAF11 ANAPC7 ZSCAN30
ZNF76 LZIC TIMCC P4HA3 CLK4 MTO1 ARF3 ACSM6 DHODH ZZEF1 TGFBR3 SMARCAL1 CCDC149 CREG1 CCDC102B OR3A2 ESR2 TSPAN7 KIF7 ARL6IP6 LYRM4 NSMCE2 ADRM1 PPM1H UBA1
SLC1A5 NPHP3 SYNE2 NKAIN1 SMURF1 TMPO SLC25A5 CHERP CGN PCLO TAF4B ATF7IP2 YY1AP1 LNPK CHCHD1 TFB1M INO80D ZBTB46 PRKG1 HDGF C11orf24 POLE2
